CPC020 A375 6H-BRD-A04308630-10.0
Homo sapiens, Enrichr library LINCS L1000 Chem Pert

Set type: genes differentially expressed after treatment with a drug or compound
Resource: https://clue.io/

Up-regulated or higher (21):
RPL23AP7, ATXN10, TM9SF3, CACNA1D, DHX30, DTNA, NRXN2, H2BC21, IL6ST, BAZ2A, CTRB2, AURKA, TAPBPL, CLOCK, HAVCR1, KIF17, CASKIN2, NPRL3, PLS1, GYG2, ETAA1

Down-regulated or lower (21):
ASAP3 BABAM2 DHRS2 DNAJC4 DPYD EDNRA FOXG1 HHEX IDH2 PKP1 PSMC6 SNAPC5 ZNF148 ZNF787 ZNF79 ZNHIT3 ZNHIT6 ZSCAN18 ZSCAN2 ZSCAN5A ZSWIM1
